Organism: Homo sapiens
Source: Harmonizome dataset LINCS L1000 CMAP Chemical Perturbation Consensus Signatures
Set type: small molecule perturbation
Association: gene-small molecule associations by differential expression of gene following small molecule perturbation
Measurement: gene expression by L1000 assay

Increased expression (2):
- NR2F1 (nuclear receptor subfamily 2 group F member 1)
- CRK (CRK proto-oncogene, adaptor protein)

Decreased expression (5):
RPS6, PPP1R13B, GRHL2, SGCD, CHERP

Set: BRD-K95526045
